palbociclib_SNU-1
Homo sapiens, Harmonizome dataset Tahoe Therapeutics Tahoe 100M Perturbation Atlas

palbociclib perturbation in SNU-1 cell line (Tahoe Therapeutics)

Set type: drug perturbation
Association: gene-drug perturbation associations by differential expression of gene following drug perturbation
Measurement: gene expression by RNA-seq

Increased expression (100):
PDE4D, AHNAK, ZNF608, PDGFC, EZR, SOX6, EEF1A1, TJP1, HDAC9, SSBP2, BMP2K, CRIM1, HSPA8, ADAM10, EML4, FLNB, NFAT5, GLI2, SPTAN1, MINDY2, NCKAP1, UBR5, TXNRD1, SAMD4A, TGFBR3,
SHC1, CDC73, PLK2, CREB5, MYO5C, TMEM65, PPP2R2A, ITGB1, EGFR, PICALM, LOC112694756, DYRK1A, ECT2, SGMS2, NCEH1, RFX3, GLS2, ALDH1A2, ZEB1, MAP3K14, ZNF292, TACC2, PPP3CA, ZBTB38, TRERF1,
TSC22D1, USP24, BTAF1, ARID1A, HIVEP2, DSCAM, CSF1, GLI3, PCGF5, NUP58, ATP9B, ENTPD6, YAP1, ZFAND3, MACROD2, CAMTA1, FAT1, ZNF217, EIF4A2, MBNL2, PMM2, MEF2A, CRY1, MACF1, SSBP3,
SPATS2L, GATA6, XKR6, HEG1, CCNL1, CTIF, KDM4C, VPS13B, SEPTIN11, PLPP3, CORO1C, TEAD1, DHFR, ANK2, UNC5C, FBLN2, MYCBP2, ARRDC3, NCOA2, BRWD1, UTY, PPP1R15A, RTN4, NAMPT, LMCD1

Decreased expression (100):
- PTMA (prothymosin alpha)
- GAPDH (glyceraldehyde-3-phosphate dehydrogenase)
- RPS6 (ribosomal protein S6)
- TPT1 (tumor protein, translationally-controlled 1)
- RPS8 (ribosomal protein S8)
- RPL35A (ribosomal protein L35a)
- RPLP1 (ribosomal protein lateral stalk subunit P1)
- RPL31 (ribosomal protein L31)
- RPL34 (ribosomal protein L34)
- HSP90B1 (heat shock protein 90 beta family member 1)
- RPS13 (ribosomal protein S13)
- RPL37A (ribosomal protein L37a)
- RPS3 (ribosomal protein S3)
- RPL9 (ribosomal protein L9)
- RPS23 (ribosomal protein S23)
- RPL26 (ribosomal protein L26)
- RPS25 (ribosomal protein S25)
- RPLP2 (ribosomal protein lateral stalk subunit P2)
- RPL19 (ribosomal protein L19)
- CPED1 (cadherin like and PC-esterase domain containing 1)
- RPS19 (ribosomal protein S19)
- RPS27A (ribosomal protein S27a)
- CENPF (centromere protein F)
- MKI67 (marker of proliferation Ki-67)
- HSP90AA1 (heat shock protein 90 alpha family class A member 1)
- TOP2A (DNA topoisomerase II alpha)
- ACTG1 (actin gamma 1)
- NAP1L1 (nucleosome assembly protein 1 like 1)
- SCD (stearoyl-CoA desaturase)
- RPL11 (ribosomal protein L11)
- CALM2 (calmodulin 2)
- RPL23 (ribosomal protein L23)
- RPS24 (ribosomal protein S24)
- RPS29 (ribosomal protein S29)
- RPS12 (ribosomal protein S12)
- HSPB1 (heat shock protein family B (small) member 1)
- RBMS3 (RNA binding motif single stranded interacting protein 3)
- S100A9 (S100 calcium binding protein A9)
- KPNB1 (karyopherin subunit beta 1)
- FOXP1 (forkhead box P1)
- RPL36 (ribosomal protein L36)
- SMC4 (structural maintenance of chromosomes 4)
- RPLP0 (ribosomal protein lateral stalk subunit P0)
- RPL12 (ribosomal protein L12)
- PABPC1 (poly(A) binding protein cytoplasmic 1)
- FTL (ferritin light chain)
- RPL13A (ribosomal protein L13a)
- RPL8 (ribosomal protein L8)
- CCND1 (cyclin D1)
- S100A6 (S100 calcium binding protein A6)
- RPS21 (ribosomal protein S21)
- EIF1 (eukaryotic translation initiation factor 1)
- YWHAB (tyrosine 3-monooxygenase/tryptophan 5-monooxygenase activation protein beta)
- NUCKS1 (nuclear casein kinase and cyclin dependent kinase substrate 1)
- MYL12B (myosin light chain 12B)
- WSB1 (WD repeat and SOCS box containing 1)
- RPL30 (ribosomal protein L30)
- RPL38 (ribosomal protein L38)
- BMP10 (bone morphogenetic protein 10)
- B3GALT1 (beta-1,3-galactosyltransferase 1)
- ENO2 (enolase 2)
- RPL7A (ribosomal protein L7a)
- TUBB4B (tubulin beta 4B class IVb)
- RPS27 (ribosomal protein S27)
- RPL37 (ribosomal protein L37)
- ENO1 (enolase 1)
- RPL5 (ribosomal protein L5)
- RPS16 (ribosomal protein S16)
- S100A10 (S100 calcium binding protein A10)
- NAV2 (neuron navigator 2)
- HNRNPH1 (heterogeneous nuclear ribonucleoprotein H1)
- ASPH (aspartate beta-hydroxylase)
- UQCRB (ubiquinol-cytochrome c reductase binding protein)
- RPL27A (ribosomal protein L27a)
- HSPA5 (heat shock protein family A (Hsp70) member 5)
- RPS17 (ribosomal protein S17)
- RACK1 (receptor for activated C kinase 1)
- RPL36A (ribosomal protein L36a)
- B2M (beta-2-microglobulin)
- RPL10A (ribosomal protein L10a)
- RPS14 (ribosomal protein S14)
- ZMYND8 (zinc finger MYND-type containing 8)
- HMGB1 (high mobility group box 1)
- CENPE (centromere protein E)
- RPL32 (ribosomal protein L32)
- RPL28 (ribosomal protein L28)
- DIAPH3 (diaphanous related formin 3)
- PSMA7 (proteasome 20S subunit alpha 7)
- VIM (vimentin)
- LOC102724023 (glutamine amidotransferase class 1 domain containing 3B)
- RPS11 (ribosomal protein S11)
- RPS5 (ribosomal protein S5)
- RPL15 (ribosomal protein L15)
- GNAS (GNAS complex locus)
- TMSB10 (thymosin beta 10)
- COX4I1 (cytochrome c oxidase subunit 4I1)
- KHDRBS1 (KH RNA binding domain containing, signal transduction associated 1)
- RPL35 (ribosomal protein L35)
- TPX2 (TPX2 microtubule nucleation factor)
- DEK (DEK proto-oncogene)
